Gene set: econazole-2396
Species: Homo sapiens
Database: Harmonizome dataset CMAP Signatures of Differentially Expressed Genes for Small Molecules
Set type: small molecule perturbation
Association: gene-small molecule associations by differential expression of gene following small molecule perturbation
Measurement: gene expression by microarray

Increased expression (99):
ABAT, ACVR1B, ADGRD2, ADGRF5, ADH7, AFF2, AGTPBP1, AIPL1, ALDH3B1, APAF1, ARHGAP35, ARRB2, ASGR2, BRF2, CASP10, CCDC106, CD300C, CDH2, CDS1, CEP170B, CFLAR, CRABP2, CRIM1, CTNND1, DDR1,
DEFA4, DTX2, EEF2KMT, EHMT1, ELAC2, ENTREP2, GALNT3, GLIPR1, GPR35, GSDME, HBZ, HFE, HGD, HOMER3, HPSE, HSPG2, ICA1, IGLJ3, IL12RB1, IL1R2, KAZN, KCNIP1, KCNJ15, KCNJ5, LAMA2,
LAT2, LOC257152, LPAR2, LSM14B, MAPK10, MAPK8, MED27, MST1, NEBL, NEK3, NOL3, PCK1, PECR, PHTF2, PIDD1, PLA2G7, PPFIA1, PPFIA3, PPP1R15A, PTGES, PYGB, QPCTL, RAB3GAP2, RABEP2, RHOC,
RO60, RUNX1, SCAND2P, SEC24D, SFI1, SIPA1L3, SLC10A1, SLC22A7, SLC35C1, SLC35F6, SLC6A2, SNAPC5, SPEF1, TBL2, TCEA2, TGFBR2, TK2, TSC2, UBXN1, USP22, WSB1, ZMIZ2, ZNF44, ZZEF1

Decreased expression (99):
- ADAM23 (ADAM metallopeptidase domain 23)
- ADTRP (androgen dependent TFPI regulating protein)
- ALPK1 (alpha kinase 1)
- ALS2CL (ALS2 C-terminal like)
- ARHGEF3 (Rho guanine nucleotide exchange factor 3)
- ASPN (asporin)
- ATP8B2 (ATPase phospholipid transporting 8B2)
- BMAL2 (basic helix-loop-helix ARNT like 2)
- C14orf93 (chromosome 14 open reading frame 93)
- CASZ1 (castor zinc finger 1)
- CCNE2 (cyclin E2)
- CCT6B (chaperonin containing TCP1 subunit 6B)
- CENPB (centromere protein B)
- CEP295 (centrosomal protein 295)
- CIC (capicua transcriptional repressor)
- CISH (cytokine inducible SH2 containing protein)
- CKB (creatine kinase B)
- CTAGE9 (CTAGE family member 9)
- CX3CR1 (C-X3-C motif chemokine receptor 1)
- CXCR2 (C-X-C motif chemokine receptor 2)
- CYSLTR1 (cysteinyl leukotriene receptor 1)
- DENND1C (DENN domain containing 1C)
- DHRS3 (dehydrogenase/reductase 3)
- DKK2 (dickkopf Wnt signaling pathway inhibitor 2)
- DNAJA4 (DnaJ heat shock protein family (Hsp40) member A4)
- FCGRT (Fc gamma receptor and transporter)
- FLCN (folliculin)
- FMO4 (flavin containing dimethylaniline monoxygenase 4)
- FOXN2 (forkhead box N2)
- FOXRED2 (FAD dependent oxidoreductase domain containing 2)
- GABRA4 (gamma-aminobutyric acid type A receptor subunit alpha4)
- GGTLC1 (gamma-glutamyltransferase light chain 1)
- GRAMD1B (GRAM domain containing 1B)
- GRIP2 (glutamate receptor interacting protein 2)
- GSTZ1 (glutathione S-transferase zeta 1)
- H2AC14 (H2A clustered histone 14)
- H2AC25 (H2A clustered histone 25)
- H2BC6 (H2B clustered histone 6)
- H4C11 (H4 clustered histone 11)
- HAAO (3-hydroxyanthranilate 3,4-dioxygenase)
- ICAM4 (intercellular adhesion molecule 4 (Landsteiner-Wiener blood group))
- KLHL26 (kelch like family member 26)
- KLK15 (kallikrein related peptidase 15)
- KLK5 (kallikrein related peptidase 5)
- LILRB4 (leukocyte immunoglobulin like receptor B4)
- LRFN4 (leucine rich repeat and fibronectin type III domain containing 4)
- LTBP2 (latent transforming growth factor beta binding protein 2)
- LYPLA2P1 (LYPLA2 pseudogene 1)
- MAP3K20 (mitogen-activated protein kinase kinase kinase 20)
- MCMBP (minichromosome maintenance complex binding protein)
- METTL2B (methyltransferase 2B, tRNA N3-cytidine)
- MON1B (MON1 vesicular trafficking associated B)
- MPP3 (MAGUK p55 scaffold protein 3)
- MTA2 (metastasis associated 1 family member 2)
- MTHFSD (methenyltetrahydrofolate synthetase domain containing)
- NCS1 (neuronal calcium sensor 1)
- NECTIN2 (nectin cell adhesion molecule 2)
- NFE2 (nuclear factor, erythroid 2)
- NTSR1 (neurotensin receptor 1)
- NUS1P3 (NUS1 pseudogene 3)
- OCEL1 (occludin/ELL domain containing 1)
- ODAD2 (outer dynein arm docking complex subunit 2)
- OTUD3 (OTU deubiquitinase 3)
- P2RY6 (pyrimidinergic receptor P2Y6)
- PCDH12 (protocadherin 12)
- PKN1 (protein kinase N1)
- POR (cytochrome p450 oxidoreductase)
- PPP4R3B (protein phosphatase 4 regulatory subunit 3B)
- PRKG2 (protein kinase cGMP-dependent 2)
- R3HCC1L (R3H domain and coiled-coil containing 1 like)
- RNASE3 (ribonuclease A family member 3)
- SCGB2A2 (secretoglobin family 2A member 2)
- SERTAD3 (SERTA domain containing 3)
- SIPA1 (signal-induced proliferation-associated 1)
- SLC22A14 (solute carrier family 22 member 14)
- SLC66A1 (solute carrier family 66 member 1)
- SNAPC2 (small nuclear RNA activating complex polypeptide 2)
- SPACA9 (sperm acrosome associated 9)
- SRGAP2 (SLIT-ROBO Rho GTPase activating protein 2)
- STEAP1 (STEAP family member 1)
- STUM (stum, mechanosensory transduction mediator homolog)
- TBC1D2 (TBC1 domain family member 2)
- TMEM209 (transmembrane protein 209)
- TMEM53 (transmembrane protein 53)
- TNRC6B (trinucleotide repeat containing adaptor 6B)
- TRAF2 (TNF receptor associated factor 2)
- TRDMT1 (tRNA aspartic acid methyltransferase 1)
- TSPAN13 (tetraspanin 13)
- TSPOAP1 (TSPO associated protein 1)
- TUBA4B (tubulin alpha 4b)
- UCN (urocortin)
- USP27X (ubiquitin specific peptidase 27 X-linked)
- WFDC2 (WAP four-disulfide core domain 2)
- ZDHHC14 (zDHHC palmitoyltransferase 14)
- ZNF222 (zinc finger protein 222)
- ZNF468 (zinc finger protein 468)
- ZNF606 (zinc finger protein 606)
- ZNF669 (zinc finger protein 669)
- ZNF747 (zinc finger protein 747)
